# INSR knockdown 96h HEPG2

Organism: Homo sapiens
Source: Enrichr library L1000 Kinase and GPCR Perturbations
Set type: genes differentially expressed after knockdown, knockout, mutation or overexpression of the named gene
Resource: https://clue.io/

Up-regulated or higher (300):
ABHD8, ACKR2, ACOX3, ADAM3A, ADAMTS7, ADGB, ADGRB1, AFDN, ALMS1, ANGEL1, ANGPT4, ANKMY1, ARHGAP28, ASMT, ATN1, ATP1B4, ATXN7L3B, AVPR1A, B3GAT1, BBC3, BCL2L11, BET1L, BLTP1, BMAL2, BPNT1,
BRDT, BRINP2, BTN2A1, C19orf73, C5AR2, CACNA2D1, CARF, CC2D1A, CCDC144A, CCDC57, CCT8L2, CDKN2A-AS1, CDY1, CEMP1, CEP162, CFAP44, CFAP68, CFAP69, CHRNA4, CHRNB4, CHRND, CRACDL, CSNK1G1, CYRIB, CZIB,
DAB1, DDR1-DT, DHX34, DLD, DLST, DNAH9, DNAI1, DNAJC4, DOK2, EFHC1, EFR3B, EIF1AX, ELOA2, ERICH1, EVX1, FAM149B1, FAT2, FBXW11, FLJ11292, FN3K, FSTL4, FZD9, G3BP1, GAPDH, GDPD5,
GGA1, GNAT1, GNB1L, GNGT1, GOLGA2P5, GPC1, GPR63, GRIK4, GRIP1, GSG1, GTPBP10, H1-5, H2BC21, H3C8, H4C2, HCG9, HCN2, HCN4, HCRTR1, HMHB1, HOXB8, HOXC8, HS3ST3B1, HS6ST1, HTR7,
HUWE1, HYAL4, IDUA, IFT38, IFT70A, IGHMBP2, IGSF9B, IKZF3, IMPG2, INTS13, INTS3, IPO8, ISOC1, ITSN1, JAK3, KCNA5, KCNH6, KIAA1661, KL, KLHL12, KNTC1, L3MBTL1, LCOR, LILRP2, LINC00588,
LMO1, LMTK2, LOC100130741, LOC100505960, LOC100507164, LOC1720, LOC257152, LOC399904, LOC441204, LOC647070, LOC729164, LRRN2, LTF, LZTS1, MAGEC3, MAGED2, MAGIX, MAPK11, MARK3, MAU2, MBTD1, MC2R, MECP2, MED9, MGC13053,
MIR622, MLLT1, MLNR, MOSPD2, MTMR4, MYCT1, MYF5, NAG18, NBR2, NDOR1, NEUROG1, NEUROG2, NOVA2, NPRL3, NPVF, NPY2R, NRIP2, NRXN2, NXF2, NXPH4, OMP, OR10H1, OR3A2, OR7E19P, OTOF,
P2RX6, PAPOLB, PARD6B, PARP6, PAXBP1, PCDHA2, PCDHGA11, PCLO, PCSK1N, PGK2, PHF3, PICK1, PITX3, PIWIL2, PLA2R1, POFUT2, POLL, POU1F1, POU2F2, POU3F1, POU3F3, POU4F3, PPARA, PPFIA3, PPIAL4A,
PPM1A, PRDM13, PRDM9, PRKAG2, PRO2964, PROX1, PRPS1L1, PSG1, PURG, PWP2, PYY2, RAB9BP1, RAD52, RAP1A, RARB, RBMXL2, RBMY2FP, RFPL1, RFX1, RFXAP, RGS6, RIPK1, RPA4, RPLP1, RTEL1,
RUNX1, RXRB, S1PR5, SATB1, SCN11A, SCN1B, SCN2B, SGCD, SIK2, SIX5, SKAP1, SLC25A14, SLC25A42, SLC2A11, SLC4A10, SLC7A10, SLITRK3, SMARCA1, SPATA1, SPICE1, SPO11, SPRY4, SRC, ST3GAL6, STK10,
SULT1E1, SUMO4, TAS2R8, TAS2R9, TBX1, TEX12, TEX13A, THAP9, TLR2, TMCO6, TNFSF18, TNKS, TNNI3K, TNP2, TP53I11, TPR, TRAPPC2L, TRIM23, TRIM46, TRMT44, TRMU, TRPC5, TSBP1, TSPY1, TSSK1B,
TTYH1, UBQLN2, VAV2, VPS39, WDR73, WIF1, WNT3, ZCCHC4, ZFPL1, ZNF214, ZNF224, ZNF235, ZNF33B, ZNF343, ZNF362, ZNF41, ZNF460, ZNF471, ZNF480, ZNF576, ZNF780B, ZNF79, ZNF80, ZNF821, ZSCAN2

Down-regulated or lower (300):
A2M, AAK1, AAR2, ABCD4, ACVR1B, ADAMTS13, ADAMTS2, ADGRG3, AGFG1, AGFG2, AKAP7, ALKBH1, AMMECR1, ANKRD1, ANP32A, APEX1, ARCN1, ATP5F1B, B2M, BCAP29, BCKDHB, BCL7C, BCL9, BLVRA, BORCS6,
BSG, BUB3, C13ORF41, C1QTNF3, CALCB, CAMK2N1, CANT1, CAST, CCL22, CCR6, CCT3, CCT5, CD70, CDC14A, CDC42, CDC7, CDH18, CEACAM6, CHAC1, CHRNA6, CHST11, CLDN11, CLN6, CLPP, CLTB,
COMMD4, COMMD9, CPN1, CRCP, CRYAB, CRYGC, DCAF10, DDX47, DENND1B, DICER1, DIO3, DNAJC8, DPYSL2, DRG1, E2F6, EDEM1, EEF1A1, EFNA5, EGLN1, EIF5A, ELOVL5, ENTREP3, EPS8L3, ERCC3, ERG28,
ERP44, ETFB, EVL, EXOSC7, FAM186A, FAM66D, FASTKD2, FASTKD3, FKBP4, FMO1, FNTA, FPR1, FUT3, FUT6, GCFC2, GDF15, GGPS1, GINS3, GLG1, GLRX3, GMEB2, GNA12, GNAS, GOLGA7, GPATCH4,
GPN1, GPR107, GUCA1B, H1-6, H2AZ1, HDHD3, HERC3, HFE, HIVEP3, HLA-DRB1, HNF1A, HSPA8, HSPH1, HTR1D, HUNK, HYOU1, ICMT, IDH1, IKBKE, IL17RC, INPPL1, IPPK, IQSEC1, KCNAB2, KCNC2,
KCNH1, KCNK7, KDELR2, KDELR3, KLHL18, KRT18, KRT35, KRT37, LAIR2, LBR, LEPROTL1, LFNG, LGALS1, LIM2, LIMK1, LINC01711, LINC02249, LOC79999, LPCAT4, LSG1, LSM12, MACROH2A1, MAP1LC3C, MAP2K2, MBL2,
MCM3, MED8, MGAT5, MICU2, MKNK1, MOS, MRAS, MRPL46, MT1X, MT2A, MTHFR, MTMR14, MTO1, NAA80, NAGLU, NCAPH, NCBP1, NDUFA9, NLRX1, NOL10, NOL4, NUP188, NUP37, OR10C1, OR12D2,
OXA1L, P2RY1, P2RY6, P3H1, PCDHB11, PCMT1, PEX26, PFN1, PGRMC1, PIK3R4, PLCG1, PLEKHH3, POLB, POLR2C, POLR2D, POMGNT1, POMT1, PPCS, PPIA, PPM1B, PPP6R3, PRKAB1, PRKCA, PROS1, PRPF19,
PRPF38B, PRRG2, PSMA7, PSMB4, PSMD2, PSMD9, PTPN3, PTPRS, RAB22A, RABIF, RAN, RASSF7, RBP1, RBP3, REXO4, RIN3, RMDN3, RNF220, RPL19, RPL28, RPL37, RPL39, RPLP0, RPN1, RPS12,
RPSA, RRP1, RRP7A, RTCB, RYR1, SDF2L1, SEMA4F, SIGLEC1, SLC16A7, SLC1A1, SLC38A12, SLC38A2, SLC39A1, SLC49A3, SLC61A1, SLC7A5, SLC9A5, SLCO1B3, SMYD5, SNIP1, SNTB2, SOS2, SP2, SPAG7, SPRY2,
SRRD, SRSF10, SS18L2, STAG2, STARD8, STOML1, SYNGR3, SZRD1, TBC1D29P, TBXAS1, TFEB, TGM4, TGOLN2, THAP1, THAP11, THOC5, TIE1, TM9SF1, TMCO1, TMEM51, TNFRSF21, TOE1, TOR1A, TPRA1, TRPV1,
TUBA3D, TXN2, TYW1, TYW2, UBA52, UNC5C, URM1, USP19, VPS33B, VSTM4, VWA7, WDR37, WNT8B, WWP2, XCR1, XPOT, ZC3H13, ZDHHC3, ZFYVE26, ZIC4, ZNF106, ZNF174, ZNF408, ZNF467, ZNF544
